Organism: Homo sapiens
Source: Enrichr library RummaGEO DrugPerturbations 2025
Set type: genes differentially expressed after treatment with a drug or compound
Resource: https://rummageo.com/

Up-regulated or higher (410):
KBTBD8, PLEKHG6, SNX19, CORO2A, SPATA33, NOTCH2NLB, AP5B1, SLC14A2, FLNA, RELCH, CCRL2, TRANK1, OLFML2A, KIAA1217, PECAM1, SEC14L3, PLAU, RAB36, CCND2, CORO6, ADGRG1, NTN1, IL36R, CIITA, IL18BP,
DGKG, PTGS1, CYB561A3, TMEM119, AMOT, S100A14, NIBAN1, SLC6A4, EGR2, TMEM229B, HLA-DMA, IL6R, OAS3, ANK3, KAT2A, CSPG4, CPLANE1, ATL1, ITIH3, POLR2A, BRPF3, ADGRB2, SH3BP5, ABCA7, BMP2K,
MAN2B2, CXCR3, DDX60L, CEBPA, NOMO1, SDC4, PCNX3, SMAD3, RANBP10, ZNF589, FSCN1, STEAP2, TNNC1, BUB1B-PAK6, S100A2, IL5RA, ABTB2, IL1B, BCL11B, FCRLA, RHBDD2, ELF3, PYROXD2, PLXNA3, NPTXR,
NOTCH2, CAV1, NHSL3, ZNF703, C3, PIP4K2C, PLPPR2, GCNT1, BCAR1, TRIM71, TRIM26, SPRYD4, MARCKSL1, CPNE5, LFNG, TCEA3, GBP4, OSBPL7, GRN, GPR141, RNF144B, FBN1, CD200, ATP1B1, STPG1,
DUSP5, ZNF117, TYK2, GBA1, INKA2, MCOLN3, CD44, PRDM8, FGD6, ITGB7, HLA-DMB, B4GALNT1, SUCNR1, ZFHX2, ADI1, NAV2, PGAP6, NDOR1, MS4A6A, TM7SF3, SIRPA, ERVK3-1, MTSS1, ITGAM, TMEM154,
PTPRU, TACR1, JUN, CACNA1E, ZNF425, ITGAX, TUBB3, STING1, INPP1, CEACAM1, VXN, BASP1, C6orf58, CYP1B1, GSN, RBM5, SLFN5, NEMP1, CHRNA6, FAM241A, CTSZ, DAZL, PTPN3, ABCA1, ATAD5,
IER3, ARSD, APOL6, NBPF19, RNF19B, FBLN5, GBP2, CFAP70, STAT4, DEXI, MYO5A, LCMT2, AHR, AMZ1, TFPI2, SEMA3F, SSBP3, APLP1, ZFYVE26, S100A11, CCL5, TIAM1, CASTOR2, SLC5A3, BNIP5,
BCAS1, SP8, FCRL6, VNN2, BAZ2B, LRG1, TDRD12, ENPP2, KANK2, ZNF852, NID1, CHODL, IL40, CSRNP2, OOSP1, TLR7, IQCE, TCN2, TERF2, EPG5, FOXRED2, FCGR2B, LPP, EHF, RNASEH2A,
PNKD, IGFBP4, PLA1A, NFKBIZ, TMT1A, CCL3L1, RAB5C, SERPINE2, GRAMD1B, CD38, RGS2, SAXO2, SPATA31H1, DDR1, TUG1, PRR14L, SUSD1, PLAT, SEMA6A, DTHD1, GEN1, MST1R, BLACAT1, CHST7, MAT2A,
SERPINA1, TNFAIP2, MT2A, LIG4, TMEM175, TIMP1, PIK3CG, ABCB1, MYH15, FN1, CD96, HPSE, IFNG, TNFSF4, STAC3, CSF1, CLCN4, LIN7A, SAMHD1, PLEKHG1, FLVCR2, PRAG1, MTCL2, ERV3-1, B3GALT9,
PARP12, ZNF70, CALCRL, TCTA, ATP2B4, DSE, ARHGAP31, LMNA, ANXA1, TUBB4A, PERP, ANKRD44, CFAP54, SLC2A5, FCRL4, RAB39A, CD6, GNG4, TGM5, ZNF462, ITM2B, CHDH, DEPP1, PAQR3, SSTR2,
SPSB1, PIGM, ZNF547, NRG4, TJP3, XRCC2, TMEM138, ZNF107, NABP1, ABCD2, ZBP1, LGALS3BP, PCDHA4, TNIP3, INPP4B, RASGRF1, NOL4L, NTRK2, RUNX2, EPCIP, LGALS9, SRR, PPP1R9B, USP48, SAMD9,
MFGE8, ITM2C, AAK1, KHDRBS3, PLAAT4, FLNB, EIF4EBP2, CBX5, ADGRG5, DUSP4, MYO3B, SPOCK2, SPDYE16, HIF1AN, ANO9, PRRT3, GPR18, SOCS4, TRIM55, AIM2, TUBB2A, CRTC1, FCRL5, RPP25, PLA2G2D,
CPM, GVQW3, FILIP1L, KCP, RUNX1, SGK1, ADAM21, ATP6V0D1, HEXIM1, NR4A3, HSPA2, GBP1, HIP1, NAA40, GJB2, MYOM1, CD86, SEMA4A, APOL1, TNFRSF9, INA, ANKRD33B, GSTK1, ADAM19, ASB2,
ABCG1, APLP2, DNAI4, NCSTN, BMF, DUSP10, TOR1A, SYNM, ABCA6, PARP14, DTX3L, P2RY2, CLSPN, ENC1, VPS37B, ZNF66, ZMAT3, ERC1, PTGER2, HAPLN3, NAPSA, OXTR, OTOGL, DNAH6, CD101,
VCAM1, DYRK3, ADA2, XIRP1, TTPAL, RAVER2, ZNF385A, ITGA1, GRM8, SORT1, OCLN, ETV3L, TMEM165, MELTF, LRTM2, UNC13D, IRF1, SMCR8, PFN4, ACKR2, SPRED2, SOCS3, CCL22, STK39, P2RX5,
DRC10, IZUMO4, CMKLR1, JAK3, CHST6, ZNF532, HNRNPLL, TLR4, PTGER4, TECPR2

Down-regulated or lower (1605):
AAAS, AAMP, AARS1, ABCB6, ABCB7, ABHD4, ABI3, ACAA2, ACACA, ACAP1, ACBD5, ACBD6, ACKR3, ACP6, ACSS2, ACTR10, ACTR1B, ACTR6, ACVR2B, ADCK2, ADCY8, ADGRE5, ADORA2A, AEBP2, AFG3L2,
AGAP3, AGPAT3, AGPAT5, AGTPBP1, AHCY, AHCYL1, AIMP1, AJUBA, AKAP17A, AKNA, AKR1B10, AKT3, ALDH18A1, ALDH5A1, ALDH6A1, ALDOC, ALG5, ALG9, ALKBH5, ALKBH7, AMFR, ANGPTL6, ANKRD27, ANKRD30BL, ANKRD37,
ANKZF1, ANP32B, ANP32E, ANXA11, AP3D1, AP3S1, APAF1, APH1A, APP, APRT, ARB2A, ARF1, ARG2, ARHGAP15, ARHGAP17, ARHGAP18, ARHGAP19, ARHGAP21, ARHGAP33, ARHGAP4, ARHGAP6, ARHGAP9, ARHGDIA, ARHGEF1, ARHGEF18,
ARHGEF7, ARID1B, ARID3A, ARL2, ARL4C, ARL5A, ARL5B, ARL8A, ARMC8, ARTN, ASAH1, ASCL1, ASMTL, ASNS, ASS1, ASXL1, ATE1, ATF4, ATL3, ATM, ATP1A4, ATP23, ATP2A2, ATP5F1A, ATP5MC2,
ATP8A1, ATRX, ATXN10, AUH, AURKAIP1, AVL9, AXIN1, B3GNT2, B3GNT7, B4GALT1, B4GALT2, BABAM2, BBC3, BCAT1, BCHE, BCKDHA, BCL2, BCL7A, BET1L, BHLHA15, BHLHE40, BLNK, BLOC1S6, BLTP3B, BNIP3,
BNIP3L, BPNT2, BRD1, BRD3, BRI3BP, BRIP1, BRWD1, BTBD2, BTG1, BTG3, BTLA, BTN3A1, BTN3A2, C11orf58, C15orf61, C20orf204, C20orf96, C3orf52, C9orf72, CAAP1, CABIN1, CACFD1, CALCOCO2, CALU, CAMK2D,
CAMK4, CAMLG, CAMSAP1, CAND1, CANX, CARD16, CARM1, CARNMT1, CARS1, CCDC47, CCDC69, CCDC7, CCDC74A, CCM2, CCNA2, CCNB1IP1, CCNG1, CCNG2, CCNI, CCPG1, CCT4, CCT8, CD22, CD27, CD300A,
CD48, CD55, CD63, CD70, CD81, CDC26, CDC42SE2, CDCA7L, CDK1, CDK13, CDK17, CDK5R1, CDK8, CDKN1B, CDKN2D, CDR2, CDS2, CDT1, CDYL, CENPF, CEP250, CEP44, CERT1, CFAP73, CFDP1,
CHD1L, CHI3L2, CHMP2A, CHMP7, CHPT1, CHSY1, CILK1, CIRBP, CLCN3, CLEC1B, CLNS1A, CLPX, CLSTN1, CLTC, CMAS, CMPK1, CNBP, CNOT6, CNOT6L, CNPY3, COA1, COASY, COG7, COMMD3-BMI1, COMMD6,
COMTD1, COPA, COPB1, COPB2, COPG1, COPG2, COPS2, COPS5, COQ5, CORO7-PAM16, COX18, COX7A2L, COX7C, CPOX, CPPED1, CRACR2A, CREB3L2, CRKL, CRLF3, CRTAP, CRYBG1, CS, CSDE1, CSGALNACT2, CSK,
CSNK1G2, CSNK2A2, CSNK2A3, CTBP1, CTBS, CTCF, CTDSP1, CTDSP2, CTNNA1, CTNNAL1, CTNNBIP1, CTSC, CUL4A, CUL7, CWF19L2, CXorf38, CXXC1, CYB5R4, CYFIP2, CYP11A1, CYP51A1, CYREN, CYSTM1, CYTH3, CYTIP,
D2HGDH, DARS1, DAZAP1, DCAF1, DCAF7, DCK, DCP1A, DCP2, DCTN2, DDB2, DDIT3, DDIT4, DDX39A, DDX3X, DDX50, DDX54, DDX59, DDX6, DEAF1, DEK, DELE1, DENND11, DENND1A, DENND1B, DENND2D,
DENND3, DGKD, DHPS, DHRS13, DHRS7, DHX15, DHX32, DIAPH2, DIAPH3, DIP2B, DLST, DNAAF2, DNAJB14, DNAJB9, DNAJC21, DNAJC3, DNAJC5, DNAJC7, DNASE1L3, DNM1L, DNMBP, DNPEP, DNPH1, DOCK2, DOCK7,
DOCK8, DOT1L, DPH5, DRAM2, DSTN, DTD1, DTX1, DUSP16, DUSP2, DVL1, DYM, DYNC2I2, DYRK1A, E2F5, ECH1, ECI2, ECPAS, EDEM1, EDRF1, EEF1A1, EEF1AKMT4, EEF1B2, EEF1D, EEF1G, EEF2,
EEIG1, EGLN1, EHD4, EHMT2, EIF1, EIF2A, EIF2AK3, EIF2S2, EIF2S3, EIF3A, EIF3D, EIF3E, EIF3F, EIF3H, EIF3L, EIF4A1, EIF4A2, EIF4A3, EIF4B, EIF4H, ELAC2, ELMO1, ELOVL5, ELP2, EMID1,
EML2, EML3, ENO1, ENO2, ENOPH1, ENTREP3, EPB41, EPRS1, EPS15L1, ERBIN, ERCC5, ERGIC3, ERN1, ERP29, ESYT2, ETFA, ETNK1, ETS1, ETV6, EXOC4, EXOC5, EXOSC5, EXT2, EYA1, FADS2,
FAF1, FAM107B, FAM114A1, FAM117B, FAM131A, FAM162A, FAM3C, FAM91A1, FANCG, FANCI, FARP1, FASN, FBRSL1, FBXL17, FBXL4, FBXO25, FBXO31, FBXO38, FBXO4, FBXO41, FBXO8, FCER2, FDFT1, FDPS, FERMT3,
FGFR1OP2, FGR, FHIP2A, FKBP11, FKBP8, FLII, FMNL1, FMNL2, FMNL3, FNBP1, FOXK1, FOXN2, FOXN3, FOXO1, FRMD4A, FTL, FTO, FTSJ1, FXR1, FYN, G2E3, GAA, GADD45B, GALK1, GALK2,
GALNT10, GALNT2, GAPDH, GARS1, GAS2, GAS2L3, GATAD1, GATAD2B, GATD3, GBE1, GCLM, GCSAM, GDA, GDNF, GEMIN5, GFOD1, GFPT1, GGCT, GIMAP2, GINS2, GKAP1, GLCCI1, GLG1, GMDS, GMEB1,
GMPPB, GMPS, GNA13, GNAI3, GNAS, GNB1, GNB2, GNE, GNG7, GNPAT, GNPDA1, GOLGA2, GOLGA3, GPCPD1, GPER1, GPR146, GPR160, GPR183, GPT2, GRAMD1A, GRAP2, GRID1, GRK2, GSDMD, GSDME,
GTF2E2, GTF2F2, GTF2I, GTF3A, GZF1, H1-10, H1-2, H1-3, H1-4, H1-5, H2AC11, H2AC12, H2AC14, H2AC20, H2AC21, H2AC4, H2AC6, H2AC7, H2BC11, H2BC12, H2BC13, H2BC14, H2BC15, H2BC17, H2BC18,
H2BC21, H2BC26, H2BC4, H2BC5, H2BC9, H3C13, H3C7, H4C15, HABP4, HACL2, HADH, HAGHL, HAUS4, HBP1, HCK, HDAC2, HDAC5, HDAC6, HDAC7, HDHD5, HDIP1, HECA, HECTD1, HECW2, HERC2,
HERPUD1, HERPUD2, HEY1, HIGD2A, HINT1, HINT3, HIPK3, HLA-C, HLA-E, HMGA1, HMGB2, HMGCR, HMGCS1, HMGN1, HMX3, HNRNPA1, HNRNPA1L3, HNRNPA2B1, HNRNPA3, HNRNPD, HNRNPDL, HNRNPF, HNRNPL, HNRNPUL1, HOOK2,
HPCAL1, HPS4, HS1BP3, HS2ST1, HSD17B11, HSD17B12, HSD17B4, HSD17B7, HSD17B8, HSDL1, HSP90AB1, HSP90B1, HSPA13, HSPA5, HSPA9, HSPD1, IAH1, IARS1, IARS2, IBTK, IDH1, IDI1, IER3IP1, IFI30, IFNAR2,
IGBP1, IKZF2, IL10RB, IL16, IL2RB, ILF3, ILRUN, IMMP2L, IMP4, IMPDH1, IMPDH2, INAVA, ING1, INPP5A, INPP5D, INSIG1, INSIG2, INSR, INTS13, INTS2, IPO5, IRAG2, IRAK1, IRF2BP2, IRF4,
IRF7, IRF8, IRS2, ITGA4, ITGB5, ITM2C, ITPR1, ITPRID2, JADE1, JCHAIN, JMJD6, JMY, JSRP1, KANSL1, KBTBD2, KCMF1, KCNAB2, KCNMB3, KCNQ5, KDELR1, KDM1A, KDM2B, KDM3A, KDM4B, KDM4C,
KDM5A, KDM5B, KDM5C, KDSR, KHNYN, KIF16B, KIF21A, KIF21B, KIF22, KIF5B, KLF12, KLF13, KLF6, KLHDC10, KLHL2, KLHL21, KLHL24, KLHL36, KLK1, KPNB1, KSR1, KTN1, KYAT1, LARP1, LARP1B,
LARS2, LBR, LCORL, LDHA, LDHB, LDLR, LEMD2, LETMD1, LMAN1, LMBR1, LMBRD1, LMNB1, LMNB2, LNPK, LOC112694756, LONP1, LONP2, LONRF1, LPCAT1, LPGAT1, LRBA, LRIF1, LRIG1, LRIG3, LRP8,
LRPPRC, LRRC23, LRRFIP1, LRRK1, LRRTM4, LSM4, LTA4H, LTAP1, LTN1, LUC7L2, LY9, LYPD6B, LYSMD3, MACIR, MACROD1, MAD2L1, MAGED1, MAIP1, MAN1A1, MAN1B1, MAN2C1, MANBA, MAP2K1, MAP2K5, MAP2K7,
MAP3K1, MAP3K2, MAP3K3, MAP3K8, MAPK6, MAPK8, MARCHF9, MARCKS, MARS1, MAT2B, MAZ, MBNL1, MBNL2, MBOAT1, MBTPS2, MCM3AP, MCUB, MCUR1, MDM4, MED12, MED26, MED30, METAP1, METRN, METTL15,
METTL16, METTL8, METTL9, MEX3C, MFHAS1, MGAT4B, MIB1, MICB, MID1IP1, MIDN, MIMS1, MIOS, MKNK2, MKRN1, MLLT3, MLST8, MMAB, MMD, MMS19, MMS22L, MMUT, MOB2, MOB3A, MOGAT1, MORF4L1,
MORF4L2, MPRIP, MPST, MRE11, MRFAP1, MRGBP, MRPL13, MRPL19, MRPL53, MRPS27, MRPS35, MRRF, MSANTD3, MSH3, MSL1, MSL2, MSL3, MSMO1, MSR1, MTAP, MTDH, MTFP1, MTFR1, MTHFD1L, MTHFD2,
MTMR2, MTPN, MTR, MTREX, MUSK, MVD, MX2, MXI1, MYC, MYCBP2, MYDGF, MYG1, MYO18A, MYO1D, MYO1G, MYO9B, MZB1, MZT1, MZT2A, MZT2B, N4BP2, N4BP3, NAA30, NAALADL2, NACA,
NAF1, NAGLU, NAMPT, NAP1L1, NAT10, NBAS, NCAPD2, NCBP2, NCF1, NCK1, NCKIPSD, NCOR2, NDC1, NDUFA1, NDUFB4, NDUFS4, NDUFV2, NECTIN1, NEK6, NEK7, NELFB, NEXMIF, NFATC1, NFE2L3, NFIL3,
NFKBIE, NGLY1, NHEJ1, NIN, NIPSNAP2, NKIRAS1, NLE1, NLRX1, NME2, NME8, NNT, NOA1, NOAZFP, NOB1, NONO, NOP53, NOP58, NPC2, NPM1, NPRL3, NR1D2, NR3C1, NRAS, NRM, NRN1,
NSD1, NSD2, NSMF, NT5C, NTAN1, NTAQ1, NTPCR, NUBPL, NUCKS1, NUDCD1, NUDCD2, NUDCD3, NUMA1, NUP210, NUP88, NXT1, OARD1, OAZ1, OGFOD3, OLA1, OPN3, ORAI3, ORC4, OSBPL11, OSER1,
OSTC, OXA1L, OXR1, OXSR1, P2RY8, P3H2, P4HA1, P4HB, PABPC1, PABPC4, PAGR1, PAICS, PALD1, PALM2AKAP2, PAN3, PANK2, PANK3, PANK4, PAPSS1, PARP16, PARVB, PAWR, PBK, PCBP1, PCBP3,
PCCA, PCCB, PCGF5, PCIF1, PCM1, PCNP, PDAP1, PDCD4, PDCL, PDE4D, PDHB, PDIA6, PDLIM1, PDPK1, PDS5B, PDSS2, PDXDC1, PDXK, PDXP, PDZD8, PEG10, PELI1, PELO, PEMT, PEX11A,
PEX5, PFKFB4, PFKL, PFKM, PFKP, PGAM4, PGK1, PGM1, PGPEP1, PHACTR1, PHB2, PHF10, PHF19, PHF2, PHF20, PHF3, PHGDH, PHKA2, PHKB, PHLPP1, PI4K2B, PIAS1, PIBF1, PIF1, PIGO,
PIGU, PIK3IP1, PIK3R2, PIK3R6, PIM2, PIM3, PIP4K2A, PJA2, PKN1, PKNOX2, PLAC8, PLCG2, PLEKHA2, PLEKHA4, PLEKHA7, PLEKHA8, PLEKHH3, PLIN2, PMAIP1, PMEPA1, PMPCB, PNRC1, POGZ, POLD1, POLGARF,
POLR1D, POLR1E, POLR1H, POLR2H, POLR3D, POT1, POU2AF1, PPA1, PPFIBP2, PPIA, PPIB, PPIL3, PPIP5K2, PPM1A, PPM1L, PPP1CB, PPP1CC, PPP1R15A, PPP1R16B, PPP1R2, PPP1R26, PPP2R2C, PPP2R5B, PPP2R5C, PPP3CB,
PPP3CC, PPP4R3A, PPTC7, PRDX3, PRG2, PRKCE, PRKCH, PRKCSH, PRKRA, PRKX, PRPF38B, PRPF6, PRR5, PRRC1, PRX, PRXL2A, PRXL2C, PSAT1, PSD4, PSIP1, PSMA2, PSMG2, PTAFR, PTBP1, PTEN,
PTGES3, PTMA, PTP4A3, PTPN11, PTPN2, PUDP, PUM2, PVRIG, PYCR1, PYROXD1, QARS1, QKI, QTMAN, R3HDM2, RAB11FIP4, RAB24, RAB2A, RAB33B, RAB3GAP1, RAB4A, RABEP1, RAC2, RACK1, RAD21, RAD23B,
RAD54L, RAPGEF1, RAPGEF2, RARA, RASA3, RASSF1, RBCK1, RBFA, RBM15, RBM3, RBM33, RBM38, RBMX, RBPJ, RCC1, RCSD1, REEP4, REPS1, RERE, REST, REXO4, RFLNB, RGS1, RHBDF2, RHOBTB2,
RHOF, RHOH, RILPL2, RIMKLA, RIOK3, RMND5A, RNASE12, RNASE3, RNASET2, RNF103, RNF130, RNF135, RNF138, RNF145, RNF168, RNF187, RNF19A, RNF20, RNF24, RNF41, RNF44, RNF7, RNMT, RNPEP, RNPEPL1,
ROCK1, RPIA, RPL10A, RPL11, RPL12, RPL14, RPL15, RPL17-C18orf32, RPL18, RPL18A, RPL19, RPL21, RPL22, RPL23A, RPL27A, RPL28, RPL29, RPL3, RPL30, RPL31, RPL34, RPL35A, RPL36, RPL36A-HNRNPH2, RPL37,
RPL37A, RPL38, RPL39, RPL4, RPL5, RPL6, RPL7, RPL7A, RPL8, RPL9, RPLP0, RPLP1, RPLP2, RPN1, RPS11, RPS12, RPS13, RPS14, RPS15, RPS15A, RPS16, RPS18, RPS2, RPS20, RPS21,
RPS23, RPS24, RPS25, RPS26, RPS27A, RPS29, RPS3, RPS3A, RPS4X, RPS4Y1, RPS5, RPS6, RPS7, RPS8, RPSA, RPSA2, RPUSD4, RRAGD, RSAD1, RSBN1, RSL1D1, RSL24D1, RUMY2, RUNX3, RUSF1,
RXRB, S100A9, S1PR4, SAFB, SAMD1, SAMSN1, SAMTOR, SAP30, SARS1, SART3, SASH3, SBF1, SCCPDH, SCD, SCOC, SCYL1, SDE2, SEC11A, SEC13, SEC23A, SEC24A, SEC24D, SEC61G, SEH1L, SELENOF,
SELENOH, SELENOS, SENP7, SEPSECS, SEPTIN6, SEPTIN7, SEPTIN9, SERBP1, SERGEF, SERP1, SERPINH1, SET, SETDB2, SF3B1, SGCE, SGPP1, SGSH, SH3KBP1, SH3RF3, SHC1, SHMT2, SIAH2, SINHCAF, SIPA1, SIPA1L1,
SKAP2, SKIL, SLAMF1, SLAMF6, SLC12A2, SLC15A4, SLC16A3, SLC16A7, SLC17A5, SLC25A15, SLC25A23, SLC25A24, SLC25A25, SLC25A26, SLC25A36, SLC25A43, SLC25A5, SLC25A6, SLC2A1, SLC2A3, SLC31A1, SLC37A4, SLC38A1, SLC38A5, SLC39A10,
SLC39A7, SLC3A2, SLC41A3, SLC43A1, SLC44A1, SLC44A2, SLC4A7, SLC6A20, SLC71A1, SLC7A5, SLC7A8, SLC9B2, SLCO5A1, SLPI, SMAD2, SMAD4, SMARCA2, SMARCA4, SMARCAL1, SMC3, SMC5, SMCO4, SMDT1, SMIM26, SND1,
SNRNP48, SNRPA, SNRPF, SNX14, SNX25, SNX5, SNX6, SNX8, SOAT2, SOCS1, SOCS4, SORL1, SOWAHD, SOX12, SPAG7, SPARC, SPART, SPATA20, SPG11, SPG21, SPOPL, SPRYD3, SPTBN1, SPTBN2, SQLE,
SREBF2, SRP72, SRSF10, SRSF4, SSBP2, SSBP4, SSR1, SSR3, SSRP1, ST3GAL1, ST6GAL1, ST6GALNAC4, ST8SIA4, STAG2, STAT5B, STIM1, STK16, STK17B, STK24, STT3B, SUCLA2, SUCLG1, SUCLG2, SUMF1, SUMF2,
SUN2, SUSD3, SYMPK, SYNCRIP, SYNGR3, SYTL3, TAB1, TADA1, TAF1D, TAFAZZIN, TANK, TAPT1, TASOR, TBC1D14, TBC1D15, TBC1D22A, TBC1D25, TBC1D5, TBC1D7, TBC1D9B, TBCA, TBL1XR1, TBL2, TCEA1, TCERG1,
TCF25, TCF7L1, TCOF1, TCP1, TDP1, TDRD3, TEC, TECPR1, TENT4A, TESMIN, TFAP4, TFRC, TGDS, TGFBR1, THEM6, THG1L, TIFA, TKFC, TKT, TLK1, TLN1, TLR10, TLR6, TM9SF3, TMBIM1,
TMC6, TMC8, TMED10, TMED3, TMED4, TMED9, TMEM101, TMEM126A, TMEM131L, TMEM135, TMEM167B, TMEM168, TMEM18, TMEM243, TMEM258, TMEM263, TMEM268, TMEM38B, TMEM39A, TMEM42, TMEM51, TMEM64, TMEM65, TMEM87A, TMEM8B,
TMEM9, TMPRSS3, TMSB4X, TMTC2, TNFRSF11A, TNFRSF13B, TNFRSF13C, TNFRSF19, TNFRSF1B, TNIP1, TNKS2, TOM1, TOMM20, TOMM7, TOMM70, TOP1MT, TOP2B, TOX2, TPD52, TPI1, TPP2, TRABD, TRAK1, TRAP1, TRAPPC5,
TREML2, TRIB2, TRIB3, TRIM27, TRIM28, TRIM4, TRIM65, TRIO, TRIQK, TRMT112, TRPS1, TRPT1, TSC22D3, TSLIG3C, TSNARE1, TSPAN12, TSPO, TSR3, TTC21B, TTC3, TTC33, TTC7A, TTLL12, TUBB, TUBGCP3,
TUT7, TWSG1, TXNDC11, TXNDC5, TXNL1, TYSND1, UAP1, UBA2, UBA6, UBE2D2, UBE2E2, UBE2O, UBE2R2, UBE3A, UBE3C, UBE4B, UBL3, UBL4A, UBR2, UBR3, UBR5, UBXN6, UCK2, UCKL1, UGCG,
UIMC1, UNC13C, UNC13D, UPF1, UQCRFS1, USF2, USO1, USP1, USP22, USP25, USP28, USP3, USP30, USP34, USP42, USP48, USP9X, USP9Y, UTY, UVRAG, VAPA, VARS1, VAV2, VBP1, VDAC1,
VDAC2, VEGFA, VEGFB, VGLL4, VIM, VKORC1, VLDLR, VPS13A, VPS26B, VPS28, VPS35, VPS36, VPS51, VSIG2, VWA8, WASF2, WASHC2A, WDFY4, WDR3, WDR33, WDR41, WDR54, WEE1, WSB2, WWC3,
WWP1, XAB2, XBP1, XIAP, XPO1, XPO7, XPOT, XRN2, YARS1, YARS2, YBX1, YBX3, YIPF2, YRDC, YWHAZ, ZBED4, ZBTB1, ZBTB11, ZBTB14, ZBTB22, ZBTB41, ZDHHC2, ZDHHC8, ZEB1, ZFAND1,
ZFAND5, ZFAT, ZFX, ZFY, ZHX2, ZMIZ1, ZMYM2, ZNF146, ZNF217, ZNF25, ZNF277, ZNF282, ZNF292, ZNF316, ZNF33A, ZNF33B, ZNF367, ZNF395, ZNF407, ZNF496, ZNF581, ZNF609, ZNF639, ZNF654, ZNF787,
ZNF805, ZNF821, ZNRF2, ZW10, ZYG11B

Gene set: GSE135030 8 V 6 FLUDARABINE HUMAN
Study: GSE135030
